Gene set: aminophenazone-2222
Species: Homo sapiens
Database: Harmonizome dataset CMAP Signatures of Differentially Expressed Genes for Small Molecules
Set type: small molecule perturbation
Association: gene-small molecule associations by differential expression of gene following small molecule perturbation
Measurement: gene expression by microarray

Increased expression (100):
FAM30A, SIGLEC6, CASP1, SLC17A7, CD53, SAMD4A, UBQLN4, SCNN1G, HDC, CD1E, TMEM242, SULT1B1, FRMD1, HGF, TMEM212, SEMA7A, TBC1D2, ADPRM, MRTFA, HDAC7, LRP12, SPTBN5, THRB, ARFGEF2, CDK6,
HOXD1, GPM6A, CRYGD, NRL, HBEGF, CAV2, ALLC, CLEC4E, TMEM209, HOXB2, USP12, DBF4B, RNF122, SEC24D, IBSP, OGA, SPRY2, FAM171A1, BEST2, CCL13, FN1, SCGB2A2, ZFHX2, RNASE2, WDFY3,
TAOK2, SORBS1, SKIL, TRPC1, NF1, NELL2, MPZ, RBMS2, NME5, PPP1R37, DMBT1, IFNA17, WNT16, SCUBE3, FST, MX1, CLEC2D, SHFL, ADAM12, DLC1, MUC5B, CFLAR, INHBE, TBXA2R, ACRV1,
TAF13, WNK1, TLK1, HFE, IRF8, KLHL29, ANKRD1, CDHR2, S100A8, CFI, EMX1, NDUFA5, FUT3, AGMAT, FCGR1BP, PLEKHF1, CD22, CASP2, PTGDS, CTNNA1, COL6A1, CYP3A43, APOBEC3C, CADM4, PARP3

Decreased expression (98):
- ARFGAP1 (ARF GTPase activating protein 1)
- ZNF668 (zinc finger protein 668)
- PLAC1 (placenta associated 1)
- CTDP1 (CTD phosphatase 1)
- DMTN (dematin actin binding protein)
- CHAC1 (ChaC glutathione specific gamma-glutamylcyclotransferase 1)
- EXOSC9 (exosome component 9)
- RASSF8 (Ras association domain family member 8)
- GNG7 (G protein subunit gamma 7)
- KIAA0319L (KIAA0319 like)
- CHKB (choline kinase beta)
- ETNK2 (ethanolamine kinase 2)
- ARMC6 (armadillo repeat containing 6)
- EFNA3 (ephrin A3)
- TRIM21 (tripartite motif containing 21)
- CBX7 (chromobox 7)
- SEC14L5 (SEC14 like lipid binding 5)
- PICK1 (protein interacting with PRKCA 1)
- ZDHHC14 (zDHHC palmitoyltransferase 14)
- LAMP3 (lysosome associated membrane protein 3)
- LRP5 (LDL receptor related protein 5)
- RAB3A (RAB3A, member RAS oncogene family)
- ROBO3 (roundabout guidance receptor 3)
- CBX8 (chromobox 8)
- PCOTH (prostate and testis expressed opposite C1QTNF9B and MIPEP)
- CCDC85C (coiled-coil domain containing 85C)
- MUL1 (mitochondrial E3 ubiquitin protein ligase 1)
- RAD54L2 (RAD54 like 2)
- SPON2 (spondin 2)
- SLC12A9 (solute carrier family 12 member 9)
- BMP4 (bone morphogenetic protein 4)
- MON1B (MON1 vesicular trafficking associated B)
- WFDC2 (WAP four-disulfide core domain 2)
- PHC1 (polyhomeotic homolog 1)
- RPL23AP32 (ribosomal protein L23a pseudogene 32)
- CDKN2D (cyclin dependent kinase inhibitor 2D)
- IGSF1 (immunoglobulin superfamily member 1)
- SLC2A6 (solute carrier family 2 member 6)
- EPB41L5 (erythrocyte membrane protein band 4.1 like 5)
- SECTM1 (secreted and transmembrane 1)
- BICRA (BRD4 interacting chromatin remodeling complex associated protein)
- TSPAN15 (tetraspanin 15)
- LHX6 (LIM homeobox 6)
- DNMT3A (DNA methyltransferase 3 alpha)
- ITGA5 (integrin subunit alpha 5)
- SIPA1 (signal-induced proliferation-associated 1)
- PTPRS (protein tyrosine phosphatase receptor type S)
- PEX26 (peroxisomal biogenesis factor 26)
- KDM8 (lysine demethylase 8 (putative))
- YBX2 (Y-box binding protein 2)
- IFT54 (intraflagellar transport 54)
- CDON (cell adhesion associated, oncogene regulated)
- GABRB2 (gamma-aminobutyric acid type A receptor subunit beta2)
- ZNF204P (zinc finger protein 204, pseudogene)
- NPTX1 (neuronal pentraxin 1)
- ARID3B (AT-rich interaction domain 3B)
- DNAJB2 (DnaJ heat shock protein family (Hsp40) member B2)
- CYB5R1 (cytochrome b5 reductase 1)
- LMO2 (LIM domain only 2)
- ANKFY1 (ankyrin repeat and FYVE domain containing 1)
- BAHCC1 (BAH domain and coiled-coil containing 1)
- OLFML2A (olfactomedin like 2A)
- MYOZ1 (myozenin 1)
- PRR7 (proline rich 7, synaptic)
- GAMT (guanidinoacetate N-methyltransferase)
- FBXL7 (F-box and leucine rich repeat protein 7)
- ACTG2 (actin gamma 2, smooth muscle)
- CRY2 (cryptochrome circadian regulator 2)
- PPT2 (palmitoyl-protein thioesterase 2)
- ADGRE5 (adhesion G protein-coupled receptor E5)
- FLJ22184
- HNRNPA3P1 (heterogeneous nuclear ribonucleoprotein A3 pseudogene 1)
- TMEM53 (transmembrane protein 53)
- URM1 (ubiquitin related modifier 1)
- PAIP2B (poly(A) binding protein interacting protein 2B)
- H2AC14 (H2A clustered histone 14)
- ABL2 (ABL proto-oncogene 2, non-receptor tyrosine kinase)
- KCNN2 (potassium calcium-activated channel subfamily N member 2)
- GRB7 (growth factor receptor bound protein 7)
- ARC (activity regulated cytoskeleton associated protein)
- XYLT2 (xylosyltransferase 2)
- SNAPC2 (small nuclear RNA activating complex polypeptide 2)
- TUBA3C (tubulin alpha 3c)
- OAS3 (2'-5'-oligoadenylate synthetase 3)
- GPX2 (glutathione peroxidase 2)
- MAST3 (microtubule associated serine/threonine kinase 3)
- RNF121 (ring finger protein 121)
- TMEM120B (transmembrane protein 120B)
- GSTCD (glutathione S-transferase C-terminal domain containing)
- AP1S1 (adaptor related protein complex 1 subunit sigma 1)
- TLN1 (talin 1)
- TAB1 (TGF-beta activated kinase 1 (MAP3K7) binding protein 1)
- USP5 (ubiquitin specific peptidase 5)
- AFAP1 (actin filament associated protein 1)
- EPHX2 (epoxide hydrolase 2)
- PRELID3A (PRELI domain containing 3A)
- SCN1B (sodium voltage-gated channel beta subunit 1)
- ESRP2 (epithelial splicing regulatory protein 2)
